Organism: Homo sapiens
Source: CM4AI KOLF21J CRISPRi Gene Perturbation Atlas, Harmonizome

Up-regulated genes (258):
PARP3 AGR2 ABHD10 FAM90A26 NSMCE1 HPGDS SEC16A WNT2 CATSPERQ FAIM2 PTGS1 FAM135B OR1B1 COX5A ETV2 LTC4S GASK1B FAM177B GPX7 TGM6 CIST1 PAX5 WFDC1 P2RY8 ROPN1L
DYDC1 ALDH3B2 VPS54 TNFSF9 IL18R1 CD177 ZNF750 THPO OR2AG1 MC5R SLC22A8 IRAG2 ZNF534 HSPB9 MEIOSIN TMEM39A DNMT1 SH3RF2 ARID1A PDIA2 TECRL COX16 NUGGC COL17A1 NFIC
PTGER4 PRSS3 IKZF1 MINDY4B FADS2 OR6J1 C1QL2 OGDH PPP2R5C MKI67 DDX20 GFAP GCNT7 RNF167 CDH10 UBE2C ELAC2 AGAP2 MEP1B ESYT2 POLD1 CLEC14A ISLR2 SI SPEGNB
NPEPPS CCNL1 H3C13 LMO2 GNG8 NRROS GSTM5 CCDC195 NOD2 NEFH TPK1 ELFN2 COL7A1 EGLN2 PTPN22 GOLGA6L7 CHL1 IGSF10 CFHR3 GPR62 WDR6 PGA5 TBXT FRAT1 MMP12
HEATR9 PIK3C2B CSMD3 OGT ADGB DCAF4 CLCA1 TMEM250 LRRIQ4 C8orf48 TLCD1 MYF6 PROZ DEFB131B KRT78 CCDC62 DOCK6 FAM153A MYO1G PSMB7 FMO2 LOX STING1 AMD1 PLA2G5
ENPP5 SLC39A5 GALR2 SLC35F6 FGF9 ZNF609 MAPK8IP3 SLC6A17 EOLA1 CAMK2A COX7A1 KRT15 RPA4 PXN CSAG2 PHYHIP TMPRSS11F PDILT TLR2 FMOD FAM178B ATOH1 CCDC87 C5orf46 RRBP1
AFF2 ALX4 COL15A1 CARD6 COA4 PSME2 BCL3 FOLR1 SLC8A3 BHLHE40 CELA3B ZNF493 OXTR PCDHA7 NUDT14 CTF1 BTBD18 CKM TNFRSF1B AKR7L PSMD7 FBP2 CNGB3 KAT6B SYCE3
CHRNA10 OAZ3 POLR2D SCN10A PSMB6 SRF ZNF233 ZNF831 IQCB1 UNC93A ELOVL7 POU2AF1 GADL1 ANAPC13 PAX2 TOR4A PRSS21 TCAP WSB2 DUSP29 LONRF2 POTEI IZUMO4 ALG11 CLRN1
MAP3K7CL SERPINB8 CEP295NL LIMD1 PLEKHA7 AZGP1 TEX29 HDHD2 CLASP2 CYP26A1 SLC39A12 H3-5 HNF4A HNF1A OLIG2 LOXL4 TIMM21 SCG2 NR1H4 DNAH17 PDZD9 TMPRSS3 TOMM20L FAM131A C1orf122
PRM1 PCDHGA1 SLC4A9 FCRLB NCDN DDR2 CLMP PRB4 JMJD6 THAP1 GAMT RDH16 ELOA2 TYR ZNF610 CSF1R CSTF1 CFB LMTK1 YIF1A LGALS12 TTLL11 CLCNKB SLC12A9 GPRC5D
CLDN16 BRD2 PODN C8orf90 WDR77 BTK SLC28A2 ATP6V0D2

Silenced gene: IFNAR1
